Gene set: Male infertility female selected involved, PMC5839000 (Table1)
Species: Homo sapiens
Database: Enrichr library Table Mining of CRISPR Studies
Study: PMC5839000
Set type: hits from tables of published CRISPR screens

Genes (40):
AURKC, BMP15, CATSPER1, CFTR, CLPP, DNAH1, DPY19L2, EIF2B2, FIGLA, FMR1, FOXL2, FSHR, GALNTL5, HARS2, HFM1, HSD17B4, LARS2, LHCGR, LHX8, MAGEB4, MCM8, MCM9, NR0B1, NR5A1, PMM2,
POLG, REC8, SMC1B, SOHLH1, SPATA16, STAG3, SYCE1, TAF4B, TEX11, TEX15, TLE6, TUBB8, TWNK, WT1, ZMYND15
